Organism: Mus musculus
Source: Enrichr library RNAseq Automatic GEO Signatures Mouse
Set type: genes differentially expressed between conditions of a GEO RNA-seq study

Up-regulated or higher (250):
Rxfp3, Efemp2, Fhl2, Mmp2, Serinc2, Mdfi, Dcakd, Dpysl3, Gpr88, Tnc, Odc1, Bgn, Adamts12, Csdc2, Sox9, Gxylt2, Gm3173, Fgf2, Sez6l, Pde1a, Fkbp5, Adcyap1r1, Gm10232, Synpo, Il34,
Stk39, Ptn, Crtap, Cemip, Dnm1, Rai14, Lgr5, Ahcyl, Cdh3, Adamts7, Defb48, Itgb8, Lsp1, Fcgr1, Zfpm2, Ccdc80, Wnt4, 9330132A10Rik, Angptl4, Ntpcr, Itm2a, C3ar1, Col1a2, Ormdl3, Fstl1,
Tmem108, Gpr39, Tagln, Rpl3-ps1, Unc5b, Tgfbi, Itga10, F13a1, Kif20a, Olfml3, Ppic, Ctnnal1, Rbp1, Ier5l, Rpl13a, Txndc5, Tnfrsf11b, Abat, Vdr, Trf, Creb3l1, Fn1, Celf4, Cxxc5, Pdgfc,
Tgfb3, Fbln2, Grb10, Ccr5, Tkfc, AC152063.15, Timp1, Eef1g, C1qa, Lin7a, Wnt5a, Unc13c, Serpina3n, Astn1, Rgs4, Calca, Adamts14, Gata4, Clip3, Sesn3, Adcy7, Smad3, Crispld1, Wt1, Igsf3,
Rcn3, Serpinh1, Ikbip, Sfrp1, Ltbp2, Enpp2, Chsy1, Vcan, Gpr153, Enc1, Igfbp4, Pcyox1, Gm8113, Kdelr3, Col16a1, Ostc, Adamts4, Insyn1, Gpx7, Mex3a, Ncam1, Syn2, Ak5, Col6a1, Spp1,
Enpp1, Col5a1, Bmper, Spsb1, Ptprn, Emilin1, Col3a1, Apoe, Mmp14, Ror2, Maf, Frmd5, Dbn1, Loxl2, Bicc1, Tspan4, Nrcam, Krt76, Flrt2, Rps18, Gpc1, Fam180a, Mmp10, Rnd3, C1qtnf6,
Col1a1, Itgb5, Twist1, Col8a1, Fzd1, Cxcl13, Sap30, Nrep, Syt6, Cd276, Loxl1, Rpl36a, Dsel, P3h1, Nab2, A530016L24Rik, Brinp2, Tbx18, Smim3, Mgp, Islr, Ccl7, Sardh, Ank, Smarca1,
Cd248, Fkbp10, Col5a2, Pcnx2, Adgrd1, Fam110c, Lrrc55, Cpxm1, C1qc, Sertad4, Il1r1, Eln, Igf1, Medag, Mdk, Smo, Htra1, Angptl7, Cpt1c, Ckap4, Ildr2, Ly86, Pla2g4a, Ltbp3, Serpinf1,
Thbs2, Gfpt2, Cyp1b1, Acvr1, Pappa, Eda2r, Spred1, Ppib, Bmp1, Has2, Lum, Gbx2, Lox, Cthrc1, Ccl2, Lrrn2, Lgals1, Trpc4, Aplp1, Pmepa1, Ephb2, Ptgis, Gtf3a, Marcksl1, Stk26,
Sparc, Trabd2b, Tspan6, Enpp3, Slc16a4, Nxpe5, Mtmr11, Plat, Wnt11, Prmt1, Irag1, Fcrl2, Dusp4, Fkbp14, Rdh10, Banp, Cadm4, Mmd, Ccn4, Col6a2, Adamts16, Cygb, Rhobtb3, Col15a1, Tspan3

Down-regulated or lower (250):
4930523C07Rik Abcb1a Abcg3 Abi3bp Ablim3 Ace2 Actc1 Adgre4 Adgrg6 Adgrl4 Aff3 Ahnak AIM1 Ak7 Amotl2 Ankrd1 Appl2 Arap2 Arhgef26 Arhgef3 Atp2b2 Atp8b4 Bbof1 BC028528 Bdnf
Bmp6 Calcr Cav1 Cav2 Cavin2 Ccdc146 Ccdc162 Ccdc17 Ccdc39 Ccdc82 Ccdc85a Ccl22 Ccrl2 Cd209f Cd300lg Cd46 Cdh13 Cdhr3 Cdkl2 Cdkl4 Ceacam1 Cep126 Cep70 Cfap206 Cfap221
Cfap43 Cfap44 Cfap46 Cfap47 Cfap58 Cfap61 Cfap65 Cfap69 Cfap74 Cgn Chd5 Chrdl1 Chrm2 Cimip5 Clcn6 Clec1a Clec1b Clec9a Cnr2 Coch Colgalt2 Crim1 Csgalnact1 Cxcl5 Cxcr4
Cyp4b1 Cyyr1 Dennd3 Dll4 Dnaaf11 Dnah10 Dnah11 Dnah12 Dnah3 Dnah6 Dnah7b Dnah9 Dnai3 Dnai7 Drc3 Dusp1 Dusp8 Dzank1 Ecm2 Efemp1 Efnb2 Ehd4 Enkur Entpd8 Epas1
Erg Esr2 Esyt3 Fam107b Fam161a Fam216b Fam219a Fbxl2 Fhad1 Flrt3 Flt3l Fmo1 Fmo5 Fos Frmpd2 Fyco1 Fzd4 Gabrp Gcnt2 Gimap4 Glcci1 Glipr2 Glp1r Gm20661 Grap
Gsta3 Gstm1 H2-Q10 H2-Q5 H2-Q6 Hbb-bt Hpgd Hydin Ids Igf1r Igfbp3 Inpp5k Intu Itprid1 Kcnk2 Kcnrg Kif27 Kit Klf2 Klf4 Klf6 Leng8 Lrrc36 Lrrc71 Lrrc74b
Lyve1 Lyz1 Mab21l4 Map2 Map4k2 Mcc Mfsd2a Mill2 Misp3 Mmrn2 Mns1 Ms4a4d Msmo1 Myb Myh11 Myo1g Myo6 Myzap Neurl3 Nme5 Nr3c2 Nrarp Nrbp2 Parvb Pcdh17
Pcgf5 Pdgfa Pecam1 Phactr2 Phf24 Phlpp1 Pik3cb Pmaip1 Ppp1r12b Ppp1r16b Prkaa2 Prkag3 Psme2b Ptprb Radil Rap1gap2 Rasal2 Rasgrf2 Rasgrp3 Reln Rfx4 Rnf144a Rp1 Rsph10b Rusc2
S1pr1 Samhd1 Saxo2 Sc5d Scel Scnn1a Sele Sema6a Sh3rf2 Sh3tc1 Six4 Slc13a4 Slc1a3 Slc23a2 Slc25a25 Slc39a8 Slc43a3 Slc5a12 Sncaip Sntn Spag16 Spata18 Spef2 St3gal6 Stxbp6
Syne2 Synm Tal1 Tek Tex26 Thsd1 Tmcc2 Tmod2 Tmprss2 Tnfsf10 Tnfsf13b Tnn Tnxb Tppp Tppp3 Trim16 Tspan13 Tspan2 Tspan7 Ttc16 Ttc21a Ttll6 Vwa3a Wif1 Zfp641

Gene list: Alteration Tgfα-Induced Pulmonary Fibrosis GSE66634 1
Study: GSE66634
